# THBS1

Organism: Homo sapiens
Source: CM4AI KOLF21J CRISPRi Gene Perturbation Atlas, Harmonizome

Up-regulated genes (235):
AAGAB, ABCA9, ACKR2, ADAM8, ADAMTSL5, ADGRA1, ADIPOQ, AGTR1, AHCYL1, AKAIN1, ALX4, ANKRD2, ANXA10, ANXA5, ANXA8, AQP7, ARHGAP33, ARHGEF15, ARX, ASB1, BAG5, BHMT2, BMP3, BTNL2, BTNL9,
C11orf91, C1orf159, C2CD4A, CABCOCO1, CACNA1S, CCDC13, CCN6, CCNI2, CCR3, CCZ1, CDKN1C, CEACAM16, CEBPE, CELA2A, CES4A, CGB2, CHP2, CIMIP3, CLDN19, CLDN34, CLEC19A, CLEC7A, CMKLR1, COG8, CPLX3,
CSNK2A2IP, CX3CR1, CXorf65, CYP4A22, DAGLB, DBX2, DEFB134, DENR, DHX30, DLL4, DLX3, DMTN, DNAH10, DNAJC12, DNASE1L3, DRICH1, DSG1, DSPP, DUSP13B, DYTN, ECT2L, EFHB, ELP4, ENAM, EQTN,
ERAP2, F2, FADS1, FAM187B, FOXG1, FPR3, GALNT15, GATA2, GATA6, GBP3, GBP7, GMFG, GML, GNG8, GPR52, GPR55, GPR6, GPRASP3, GRIN2A, HAL, HAPLN1, HINFP, HLF, IFT54, IL21R,
IL23R, IL33, IL36R, ISLR2, ITGA10, ITGA8, KCNE5, KHDC3L, KLF4, KLHL1, KLRC3, KLRK1, KRT3, LOC124906892, LPIN2, LRRC38, LRRC46, MAGEB3, MANF, MAPK1IP1L, MC4R, MED17, MED26, MEIG1, MLLT10,
MMP14, MMS19, MORN1, MROH2A, MRPL50, MT1A, MUCL3, NANOS2, NEU4, NKRF, NMRAL1, NPC1L1, NPFF, NPL, NQO1, NT5DC4, NT5E, NUP133, OIT3, OLIG2, OOSP4B, OR10A6, OR4D10, OR52A5, OR52H1,
OR56A3, OR6F1, OTUD5, PARD3, PAX7, PCDHA2, PCSK9, PDE6G, PELI3, PHF24, PITX3, PLXNB3, PMIS2, PNRC1, PPP1R2, PREX2, PRRG3, PRRT4, PRSS22, QNG1, RABGEF1, RAMP1, REN, RGS11, RMP64,
RO60, RORC, RPL22, S100B, SAT1, SDR9C7, SEPTIN14, SERTM2, SH2D6, SKOR2, SLAIN2, SLC35D3, SLC40A1, SLC45A2, SLC5A11, SLC7A13, SLC9C2, SMAD4, SMG9, SP100, SPHKAP, SPMAP2L, SPON2, SRPK3, ST8SIA6,
STAP1, STARD9, TAFA1, TAS1R1, TAS2R1, TECR, TEX38, TFAP2D, TFCP2L1, TFEC, TMEM132C, TMEM236, TMEM276-ZFTRAF1, TMX3, TOPAZ1, TRAF2, TRPC5OS, TRPM8, TSPAN1, TSPAN8, TSSK4, TULP2, TWIST1, UGT2A1, VAV1,
WFDC13, XCL1, ZNF10, ZNF274, ZNF28, ZNF467, ZNF503, ZNF556, ZNF683, ZNF804B
